SKI II
Homo sapiens, Enrichr library Proteomics Drug Atlas 2023

Set type: proteins whose abundance changes after treatment with a compound
Resource: https://www.nature.com/articles/s41587-022-01539-0

Up-regulated or higher (144):
SYVN1, TIMP1, LRP8, KDELR3, KLHL20, UPP1, FNDC3B, PDIA4, GPAT3, SEC24D, SSR1, JPT1, LAMB2, SEC11C, SEMA4B, LAMC2, SIL1, SUCO, SERPINE1, CLU, HSPA13, FGF19, UGDH, LRP10, PDIA3,
SERPINI1, KLK6, ABHD2, PLAUR, BBS9, TMED9, HYOU1, PPIB, PGM3, COL12A1, HSPA5, HMOX1, GCLC, EXT2, DNAJB9, TMEM263, SLC33A1, SEC61A1, ARMCX3, SRXN1, CCN3, FGD1, SLFN5, TMEM214, CYP4F11,
DNAJB4, TRIB3, DNAJB11, GCLM, SEC23B, NIBAN1, TNFRSF6B, KLK7, ERLEC1, TSPYL2, ATP7B, EIF2AK3, NRP1, PRNP, TMEM41B, SELENOK, SDF2L1, CREG1, ARFGAP3, GMPPB, WIPI1, KIAA1217, STX5, TMEM39A, SRPRB,
SQSTM1, TRAM1, TMF1, PLAU, NUCB2, LMAN2, SEC61A2, LAMB3, DNAJC3, MCFD2, CTSL, PTPRD, SEC61B, AGRN, DCLRE1C, GREB1, UBIAD1, MANF, SLC39A7, SLC7A11, TIMP2, RAET1G, PJA2, RABAC1, CPA4,
FTL, GALK2, GLT8D1, AGPAT4, TRIM16, CLDN3, CYP1A1, HFM1, EFNB2, IGFBP6, TTC17, PCDH1, SERPINB8, TMEM9, PXDN, GDF15, GFPT1, CRELD2, PCSK9, PDGFRL, CYBA, GMPPA, CREB3L2, SSR4, TICAM2,
PROM1, LRIG2, JAG1, TNFRSF1A, SPINT2, NDRG1, HID1, CALR, PIP, TVP23C, IGFBP2, ATF6, NQO1, LTBP3, SSR3, SERPINC1, RNASET2, SNX25, IGSF8

Down-regulated or lower (145):
- MID2 (midline 2)
- DNAL4 (dynein axonemal light chain 4)
- ARL6IP1 (ARL6 interacting reticulophagy regulator 1)
- CREBZF (CREB/ATF bZIP transcription factor)
- M1AP (meiosis 1 associated protein)
- SAXO6 (stabilizer of axonemal microtubules 6)
- ZSCAN32 (zinc finger and SCAN domain containing 32)
- RNF17 (ring finger protein 17)
- FBRSL1 (fibrosin like 1)
- ASIC1 (acid sensing ion channel subunit 1)
- EPOP (elongin BC and polycomb repressive complex 2 associated protein)
- BCAM (basal cell adhesion molecule (Lutheran blood group))
- PHACTR2 (phosphatase and actin regulator 2)
- SESTD1 (SEC14 and spectrin domain containing 1)
- LTBP4 (latent transforming growth factor beta binding protein 4)
- ZNF827 (zinc finger protein 827)
- ARL4A (ARF like GTPase 4A)
- ENC1 (ectodermal-neural cortex 1)
- MNX1 (motor neuron and pancreas homeobox 1)
- SKP2 (S-phase kinase associated protein 2)
- COA5 (cytochrome c oxidase assembly factor 5)
- MYO3A (myosin IIIA)
- MTFR2 (mitochondrial fission regulator 2)
- SUGCT (succinyl-CoA:glutarate-CoA transferase)
- CTNNAL1 (catenin alpha like 1)
- KIF22 (kinesin family member 22)
- GRAMD1A (GRAM domain containing 1A)
- ANKRD36 (ankyrin repeat domain 36)
- SP110 (SP110 nuclear body protein)
- KIF20A (kinesin family member 20A)
- SPATA2 (spermatogenesis associated 2)
- CR2 (complement C3d receptor 2)
- ADGRL1 (adhesion G protein-coupled receptor L1)
- METTL6 (methyltransferase 6, tRNA N3-cytidine)
- IP6K2 (inositol hexakisphosphate kinase 2)
- CENPF (centromere protein F)
- DNAH2 (dynein axonemal heavy chain 2)
- CYB5D2 (cytochrome b5 domain containing 2)
- ZBTB9 (zinc finger and BTB domain containing 9)
- RUNX2 (RUNX family transcription factor 2)
- CLIC6 (CLIC family member 6)
- MTSS2 (MTSS I-BAR domain containing 2)
- ERVMER34-1 (endogenous retrovirus group MER34 member 1, envelope)
- DUSP6 (dual specificity phosphatase 6)
- TFAP2E (transcription factor AP-2 epsilon)
- ADCY9 (adenylate cyclase 9)
- CABLES1 (Cdk5 and Abl enzyme substrate 1)
- ONECUT3 (one cut homeobox 3)
- BRAT1 (BRCA1 associated ATM activator 1)
- SCARA3 (scavenger receptor class A member 3)
- MAP3K5 (mitogen-activated protein kinase kinase kinase 5)
- PPTC7 (protein phosphatase targeting COQ7)
- TRIB1 (tribbles pseudokinase 1)
- BMP4 (bone morphogenetic protein 4)
- KDM8 (lysine demethylase 8 (putative))
- PTTG1 (PTTG1 regulator of sister chromatid separation, securin)
- BCL2L12 (BCL2 like 12)
- TTPA (alpha tocopherol transfer protein)
- UBN1 (ubinuclein 1)
- WSB1 (WD repeat and SOCS box containing 1)
- CHID1 (chitinase domain containing 1)
- NR1D2 (nuclear receptor subfamily 1 group D member 2)
- CNTLN (centlein)
- ZNF624 (zinc finger protein 624)
- ZNF14 (zinc finger protein 14)
- CD320 (CD320 molecule)
- PEG10 (paternally expressed 10)
- PSRC1 (proline and serine rich coiled-coil 1)
- GALNT11 (polypeptide N-acetylgalactosaminyltransferase 11)
- EGFL7 (EGF like domain multiple 7)
- ACTN3 (actinin alpha 3)
- TYMS (thymidylate synthetase)
- LRRC46 (leucine rich repeat containing 46)
- ASAP3 (ArfGAP with SH3 domain, ankyrin repeat and PH domain 3)
- ABHD5 (abhydrolase domain containing 5, lysophosphatidic acid acyltransferase)
- LARGE2 (LARGE xylosyl- and glucuronyltransferase 2)
- AP1S2 (adaptor related protein complex 1 subunit sigma 2)
- CCNB2 (cyclin B2)
- SNCA (synuclein alpha)
- FARP1 (FERM, ARH/RhoGEF and pleckstrin domain protein 1)
- RCE1 (Ras converting CAAX endopeptidase 1)
- MSX1 (msh homeobox 1)
- SLC25A23 (solute carrier family 25 member 23)
- RNF145 (ring finger protein 145)
- ENOX1 (ecto-NOX disulfide-thiol exchanger 1)
- SMARCC2 (SWI/SNF related BAF chromatin remodeling complex subunit C2)
- KPNA2 (karyopherin subunit alpha 2)
- SELENOT (selenoprotein T)
- MAN2C1 (mannosidase alpha class 2C member 1)
- TGOLN2 (trans-golgi network protein 2)
- ZRANB1 (zinc finger RANBP2-type containing 1)
- PPP1R26 (protein phosphatase 1 regulatory subunit 26)
- CRLF1 (cytokine receptor like factor 1)
- ZSCAN31 (zinc finger and SCAN domain containing 31)
- KEAP1 (kelch like ECH associated protein 1)
- RARA (retinoic acid receptor alpha)
- PAQR4 (progestin and adipoQ receptor family member 4)
- BUB1 (BUB1 mitotic checkpoint serine/threonine kinase)
- ALG3 (ALG3 alpha-1,3- mannosyltransferase)
- RNF141 (ring finger protein 141)
- TM2D3 (TM2 domain containing 3)
- SORT1 (sortilin 1)
- AXIN2 (axin 2)
- KITLG (KIT ligand)
- SYNE2 (spectrin repeat containing nuclear envelope protein 2)
- HOXB8 (homeobox B8)
- HOXB7 (homeobox B7)
- TOP2A (DNA topoisomerase II alpha)
- FGA (fibrinogen alpha chain)
- CCNB1 (cyclin B1)
- ANO8 (anoctamin 8)
- WTIP (WT1 interacting protein)
- AAMDC (adipogenesis associated Mth938 domain containing)
- ELF4 (E74 like ETS transcription factor 4)
- PCLAF (PCNA clamp associated factor)
- ZNF217 (zinc finger protein 217)
- ARHGDIB (Rho GDP dissociation inhibitor beta)
- ZBTB24 (zinc finger and BTB domain containing 24)
- DLGAP5 (DLG associated protein 5)
- REEP1 (receptor accessory protein 1)
- ARHGEF4 (Rho guanine nucleotide exchange factor 4)
- PDE4B (phosphodiesterase 4B)
- TTLL4 (tubulin tyrosine ligase like 4)
- FAM111B (FAM111 trypsin like peptidase B)
- SACK1D (scaffolding CK1 anchoring protein D)
- ODC1 (ornithine decarboxylase 1)
- TOR4A (torsin family 4 member A)
- HES1 (hes family bHLH transcription factor 1)
- PLK1 (polo like kinase 1)
- FDFT1 (farnesyl-diphosphate farnesyltransferase 1)
- MBTD1 (mbt domain containing 1)
- NEBL (nebulette)
- ENTR1 (endosome associated trafficking regulator 1)
- TNIP2 (TNFAIP3 interacting protein 2)
- COX19 (cytochrome c oxidase assembly factor COX19)
- ESPL1 (extra spindle pole bodies like 1, separase)
- ZNF367 (zinc finger protein 367)
- SYDE1 (synapse defective Rho GTPase activating protein 1)
- MTUS1 (microtubule associated scaffold protein 1)
- PLIN2 (perilipin 2)
- TRAF5 (TNF receptor associated factor 5)
- TOR1AIP2 (torsin 1A interacting protein 2)
- DNAH6 (dynein axonemal heavy chain 6)
- AHR (aryl hydrocarbon receptor)
- DUSP7 (dual specificity phosphatase 7)
